# Isoniazid-50 mg/kg in Saline-Rat-Liver-1d

Organism: Rattus norvegicus
Source: Enrichr library DrugMatrix
Set type: genes differentially expressed in rat or human cells and tissues after a compound
Resource: https://ntp.niehs.nih.gov/drugmatrix/

Up-regulated or higher (338):
Abcb11, Abcc2, Abhd14b, Abhd2, Acad8, Acadm, Acox2, Acsl4, Adh1c, Adora3, Adprs, Agxt2, Akap4, Akr1c14, Akr1d1, Alb, Aldh3a2, Amacr, Ammecr1l, Anp32a, Apcs, Apoa2, Apoa5, Apoc1, Araf,
Arap1, Arf4, Asgr1, Atp5mc3, Atp5pb, Atp5po, Baat, Babam2, Bach1, Banf1, Bet1, C18h18orf32, C1h11orf58, C1qc, C1s, C2, C9, Ca5a, Canx, Cavin3, Cbr4, Ccdc126, Ccl22, Ccl6, Cd1d1,
Cd302, Cdc42, Cdc50a, Cdh1, Cdh17, Cdo1, Cebpa, Cept1, CES5, Cfap126, Chka, Chmp5, Chst10, Ciao2a, Cib2, Cisd1, Cisd3, Clcn1, Clk4, Cln8, Clpx, Cmbl, Comt, Cox14, Cpq,
Cpt1a, Crem, Csde1, Csrp1, Cstb, Cth, Ctsc, Ctsf, Ctsl, Cul3, Cyp2a2, Cyp2c11, Cyp3a23-3a1, Dao, Dclre1a, Ddx42, Ddx6, Depp1, Dhtkd1, Dmgdh, Dnajc15, Dpys, Dram2, Dusp7, Echdc2,
Eci3, Eef1b2, Egfr, Emc3, Erlin1, Esd, Fcgrt, Fez2, Fkbp1a, Fmc1, Fmo5, Ftcd, Fth1, G6pc1, G6pd, Gabarap, Gbe1, Gchfr, Gckr, Gdf15, Gjb1, Glod5, Gls2, Gnmt, Grpel1,
Gsap, Gsta2, Gsta3, Gtf2h5, Hacl1, Hadh, Hao2, Havcr1, HIST1H4B, Hoga1, Hsbp1, Hsd17b2, Hsd17b6, HSD3B, Hsd3b7, Icam1, Immt, Inmt, Isca2, Isg20l1, Itih4, Kcnt1, Klf9, Pnp, Kmo,
Kmt2b, Kynu, Lamp1, Ldha, LOC100910973, LOC120101643, LOC679725, Lrp1, Map2k5, Marchf6, Mat1a, Mcee, Mdfic, Mgat3, Mgst1, Mrpl14, Mrpl17, Mrpl32, Mrpl53, Mrpl9, Mrps33, Mrps35, Mrps5, Mtch2, Mtpn,
Nap1l4, Naxe, Ndst2, Ndufa3, Ndufb10, Ndufb11, Ndufb8, Nedd4, Nek7, Nfib, Nipsnap1, Nlgn2, Nnt, Nr1h4, Nrep, Nudt7, P4hb, Pabir1, Palmd, Papss2, Pccb, Pck1, Pcsk7, Pdia4, Pdp2,
Pecr, Pfdn1, Pfdn5, Pgap4, Phb2, Phpt1, Pigr, Plg, Pmpca, Pnrc1, Pc, Polg2, Polr1h, Pop5, Popdc2, Ppa1, Prdx2, Prdx4, Psma6, Psmb10, Psmb7, Psmb9, Psmd11, Psme1, Pth2r,
Pttg1ip, Pxmp4, Pyroxd2, R3hdm2, Rab38, Rai14, Rarres2, Rbp1, Rcl1, Rdh11, Rdh7, RGD1309362, RGD1561181, RGD1565889, Rgs12, Rhoa, Rmdn3, Rnaset2, Rnd2, Rnf19a, Rnf5, Rnls, Rpl10, Rpl32, Rpp14,
Rps10, Rps11, Rps17, RT1-Da, S100a16, S100b, Sc5d, Scp2, Sdf2l1, Sds, Sec11a, Sec11c, Selenof, Selenop, Selenow, Serpina11, Serpina3c, Serpina3n, Serpind1, Sert1, Slc25a3, Slc25a33, Slc2a2, Slc31a2, Slc38a3,
Slc38a4, Slc46a1, Slc7a9, Slco1a1, Slco2b1, Smagp, Smim14, Snx24, Snx3, Sqor, Srd5a1, Srd5a2, Srsf5, St3gal6, Stac3, Stat2, Stmp1, Stx18, Sult1e1, Sult2a1, Sumo3, Tacr1, Tbca, Tbce, Tfam,
Tgoln2, Thada, Timm10, Timm13, Timm23, Tjp1, Tmbim6, Tmed7, Tmem176a, Tmem218, Tmem256, Tmem50a, Tmem97, Tnf, Tnfrsf9, Tspan12, Txn1, Txnip, Tyrobp, Ube2j2, Ube2l6, Ube2r2, Ube2z, Ugdh, Ugp2,
Upb1, Uqcc2, Uqcrc2, Use1, Usp7, Uxt, Vdac3, Vegfa, Vkorc1, Vps29, Wfdc2, Ypel3, Zfand6

Down-regulated or lower (262):
Acyp1, Pgap6, Fbp1, Apoa1, Acsm2, Acaa1b, Cp, Psme4, Cyp2c22, Cyp2e1, Gclm, Cxxc5, Acy1, Akr1a1, Cox7a2l, Cycs, Prdx1, Ccdc47, Hspa8, Fabp7, Eef2, Gstt3, Cope, Nop53, Hspa5,
Azgp1, Scarb1, Hspb3, Ostf1, Creg1, Dohh, Tubb4b, Mxd4, Gtf2b, Os9, Hadhb, Ssx2ip, Rnase4, Rps3a, Xpo7, Sephs2, Tram1, Kcna2, Tat, Tfrc, Cpb2, Pon1, As3mt, Dhrs1, Kdelr2,
Hsd17b10, Cyp1a2, Osgin1, Akr7a3, Prodh2, F10, Fam98a, Atp5f1c, Stmn1, C3, Dnpep, Atp5mc1, Sar1b, Lcat, Ibsp, Uox, Mrfap1, Bsg, Bola1, Acss2, Vim, Lage3, Apoe, Prph, RGD1565157,
Bckdhb, Clta, Rack1, Vtn, Gck, Arhgef28, Ndufv2, Amfr, Npm1, Ppp1r3c, Trap1, Ldhal1, Mif, Peli1, Polg, Cyp17a1, Lamtor2, Pacc1, Wbp1l, Nme2, Nit1, Glyatl2, C4bpa, Yars1, Nr1h3,
Dynlt3, Kank1, Avpr1a, Rad23b, Tmed9, Urod, Rpl6, C4bpb, Me1, Tsc22d1, Decr1, Hmga2, Mtarc1, Lipc, Cfi, Tollip, Rps6, G0s2, Med23, Nomo1, Fbxw5, Atp13a1, Ugt2b15, Tsku, Psmc2,
Fasn, Khk, P2ry2, Echdc1, Acaa2, Gadd45a, Prelid1, Hrg, Mogs, Hp, Tm9sf2, C1qbp, Aadat, Ap2m1, Pts, Vdac2, Etfb, Pcbp1, Mfn2, Gc, Afg3l2, Eif2s1, Rpl12, Ola1, Grhpr,
Chchd3, Urah, Rhot1, Cdv3l1, Serping1, Snrpel1, Ivd, RGD1564906, Psma4, Fst, Fh, Alad, Cmtr1, Abcc6, Rpl29, Retsat, Rbis, Fahd1, Prkd3, Ppdpf, Cldn3, Mst1, Pdia3, Vrk3, Cyp51,
Acadvl, Rps15, Tpt1, Serpina3m, Psmc1, Hnrnpm, Srrm2, Rpl39, Fads2, Htra1, Pld2, Tmem205, Ddx1, Eif3h, Rrp7a, Dgat2, Ca3, Gclc, Arl5a, Acly, Nsdhl, Rpl23, Raly, Tmem150a, Slc38a2,
Slc27a2, Gstm1, Slc7a7, Sod1, Rps8, Rbm8a, Cyb5a, Gucy1b2, Hnrnpk, Itih3, Sdhb, Mtarc2, Rps19, Eif5b-ps1, A2m, Marveld1, Ehhadh, Dynll1, Degs1, Rps20, Mag, Nupr1, Acsl1, Fabp1, Ybx1,
Ak3, Zfp36l1, Pitpnb, Sult1a1, Slc25a10, Sdf4, Pbld1, Smad5, Ppcs, Psma1, Cyp7a1, Alas2, Fetub, Lyve1, Copb2, Adhfe1, Reep6, Atp6v0b, Fgb, Rpl10a, Aqp5, Insig2, Psme2, Slc25a25, Nqo1,
Gamt, Ang, Tst, Aox1, Fahd2a, Asic3, Sypl1, Serp1, Ece1, Pemt, Cmc1, Sparc
